Gene list: CPC007 A375 6H-fu jmbii227b-10.0
Species: Homo sapiens
Database: Enrichr library LINCS L1000 Chem Pert
Set type: genes differentially expressed after treatment with a drug or compound
Resource: https://clue.io/

Up-regulated or higher (35):
- AGRN (agrin)
- AKAP8L (A-kinase anchoring protein 8 like)
- ALDOB (aldolase, fructose-bisphosphate B)
- AMT (aminomethyltransferase)
- AMZ2 (archaelysin family metallopeptidase 2)
- ARG1 (arginase 1)
- ASCC1 (activating signal cointegrator 1 complex subunit 1)
- BCL7C (BAF chromatin remodeling complex subunit BCL7C)
- CACYBP (calcyclin binding protein)
- CALCRL (calcitonin receptor like receptor)
- CAPRIN1 (cell cycle associated protein 1)
- CCDC25 (coiled-coil domain containing 25)
- CCNB2 (cyclin B2)
- DCUN1D4 (defective in cullin neddylation 1 domain containing 4)
- DEXI (Dexi homolog)
- DICER1 (dicer 1, ribonuclease III)
- FBXO9 (F-box protein 9)
- GNA15 (G protein subunit alpha 15)
- GORASP2 (golgi reassembly stacking protein 2)
- GPC4 (glypican 4)
- HS3ST3A1 (heparan sulfate-glucosamine 3-sulfotransferase 3A1)
- HSPH1 (heat shock protein family H (Hsp110) member 1)
- IGHM (immunoglobulin heavy constant mu)
- MELK (maternal embryonic leucine zipper kinase)
- MVP (major vault protein)
- NR0B1 (nuclear receptor subfamily 0 group B member 1)
- NR0B2 (nuclear receptor subfamily 0 group B member 2)
- PARP2 (poly(ADP-ribose) polymerase 2)
- PIP4K2B (phosphatidylinositol-5-phosphate 4-kinase type 2 beta)
- POLR1HASP (POLR1H antisense, pseudogene)
- PTK2B (protein tyrosine kinase 2 beta)
- TMEM258 (transmembrane protein 258)
- ZNF839 (zinc finger protein 839)
- ZNRF4 (zinc and ring finger 4)
- ZP2 (zona pellucida glycoprotein 2)

Down-regulated or lower (25):
- ALOX5AP (arachidonate 5-lipoxygenase activating protein)
- ARHGAP33 (Rho GTPase activating protein 33)
- BIRC5 (baculoviral IAP repeat containing 5)
- CCNC (cyclin C)
- CDC42BPA (CDC42 binding protein kinase alpha)
- CLEC7A (C-type lectin domain containing 7A)
- CRB1 (crumbs cell polarity complex component 1)
- CSGALNACT2 (chondroitin sulfate N-acetylgalactosaminyltransferase 2)
- DDAH1 (dimethylarginine dimethylaminohydrolase 1)
- DDR2 (discoidin domain receptor tyrosine kinase 2)
- EBP (EBP cholestenol delta-isomerase)
- EIF5A (eukaryotic translation initiation factor 5A)
- FRZB (frizzled related protein)
- GM2A (ganglioside GM2 activator)
- GYG2 (glycogenin 2)
- HBB (hemoglobin subunit beta)
- HLA-DMA (major histocompatibility complex, class II, DM alpha)
- IER3IP1 (immediate early response 3 interacting protein 1)
- IGFALS (insulin like growth factor binding protein acid labile subunit)
- NRIP3 (nuclear receptor interacting protein 3)
- PPP1R7 (protein phosphatase 1 regulatory subunit 7)
- PREPL (prolyl endopeptidase like)
- TMEM161A (transmembrane protein 161A)
- TPI1 (triosephosphate isomerase 1)
- ZNF10 (zinc finger protein 10)
